# SOX3 KO MOUSE GSE53760 CREEDSID GENE 1668 UP

Organism: Mus musculus (genes given as human orthologs)
Source: ChEA3 benchmark signatures
Content: genes that go up after a single transcription factor is knocked out, knocked down or overexpressed (GEO study)

Genes (342):
MSRB3, TWIST1, CSF1, BEND6, ZIC1, EBF3, BCAP29, FAM163A, PCDHB16, PTPN4, STOX1, P3H2, CLSTN2, MAEL, HABP4, LRRTM3, TFAP2B, STK32C, SH3PXD2A, CRHBP, ANXA1, TRIM2, NUDT10, ETS1, LY6H,
SNAI2, CPE, GAREM2, ADGRL3, RHOB, IRS1, DZIP1L, PAX3, HOXB3, CMPK2, VAV3, OLFM2, HS3ST3A1, CLVS1, MAP7D2, VTN, SH2D3C, SIX1, CDKN2C, CCDC40, FGFR3, NPNT, XYLT1, CREG1, EDNRB,
TIMP3, SNCAIP, NELL2, NR2F2, CDH6, UTY, H19, GCNT4, SDC2, TNFAIP6, KIF26B, F3, PCDHB17P, TXNRD3, NEUROD4, LONRF2, TUBB3, PALD1, NPR2, CTDSPL, TFPI, PTPRD, PPP4R4, CCDC81, CCDC3,
NHLH1, GREM2, TOX3, TAGLN, ATOH8, GPM6B, CDK5R2, CKB, PREX1, CELSR2, ST8SIA4, PTPRZ1, NHSL1, SDC3, PARD3B, PCP4L1, SLC44A5, SH3BP1, MAP6, POU3F2, NUDT11, HHAT, ADGRG1, C1GALT1, SLIT2,
DTX4, KLHDC8A, TNS2, ACTA2, TGFB3, FLT1, SLC30A4, MASP1, CSRNP3, SEMA3C, CTNNA2, RFX4, CCN2, PCDHB3, CDC42EP1, CDK6, SMOC1, DAB2, CPA5, NES, SMIM3, ST8SIA2, MYO16, SHISA9, ANXA3,
GPSM2, CAMK2A, NRARP, SORBS2, TEAD4, TBX15, CD82, TRPS1, HSPA4L, COL12A1, CCDC42, CACNA1G, TMEM35A, GAL3ST4, CCDC184, TMEM132C, RUMY1, PCDHB18P, KCNIP1, NSG1, SRGAP1, SFRP2, GLRB, TECRL, FOLR1,
RBM24, REEP1, HCFC2, DCC, RAVER2, PCDH8, DAAM2, TNC, ANXA2, ADGRA2, ATP9A, FAM181A, MEF2C, DACH1, CDC25B, DDC, IRX1, GFRA2, RASSF4, GPM6A, ANKZF1, FLRT2, RIN3, IGDCC3, BMI1,
TLL1, MAN1C1, SESTD1, TMEM123, S1PR3, MAP2, CLDN1, SNAP25, CP, EEIG2, SORCS3, CD46, UNC5C, PPIL6, DTNA, NETO1, DCHS1, TPPP3, ASAP1, AARD, SLC18A3, CADPS, NSG2, CX3CL1, SAMD4A,
MIRLET7D, MID2, COLEC12, KDELR3, RHPN1, PDE10A, PTGR3, ZFHX4, SLIT1, RHOBTB2, MIR186, PPFIA4, PTPRO, PAX7, PPP1R17, ABLIM2, TAGLN3, ORMDL1, ENPP6, LCE3A, MGAT4A, THBS2, ID3, NEXN, RUFY3,
AP3M2, RBM48, PWWP3B, RTN1, LHFPL6, SEMA6D, FAT3, LIFR, RPS13, MIR675, GPX3, ACTC1, CPM, HOXB8, VDR, TEX35, SEMA5B, SERTAD4, ENTREP1, PDZD2, SCUBE1, CELF3, FOXC2, TIMCC, SLC8A3,
STOX2, HEG1, ERBB4, ITGA3, FSD1L, LIPG, PARP8, CALCRL, ARL4A, PLA2G4A, NCALD, TMTC2, NR2F1, TSHZ3, DLL1, FZD3, SST, FKBP7, PLXNC1, HS6ST2, RAB3C, HDDC3, SEMA3B, POU3F4, SHANK1,
ST6GALNAC5, CCDC60, PHLDA1, TSPAN18, TRIL, DDR2, FKBP14, BMPR1B, VEGFC, HBEGF, TGFBI, LXN, ADCYAP1R1, ST8SIA1, ATL1, TBXT, MAL2, ASCL1, CFAP144P1, AP1G2, LMO3, LY96, MIR9-2, GALNT13, TXLNB,
NRBP2, TGFB2, PDE8B, EYA1, EFNB3, CLMP, FZD10, SFRP5, SEMA3D, POU3F3, PRRX1, MYLK, EN2, GALC, GHR, PNOC, LIMCH1, NAAA, RASSF8, SOX9, RAI2, TLCD4, PCOLCE, NPL, APCDD1,
EPO, EDN1, PDGFC, JAM2, CXCR4, CDKN1C, CSPG5, SHISA3, VIT, GLRA1, RGS2, TRIM9, RHOJ, SERPING1, ITGB8, FZD9, PALM2AKAP2
